# KIAA0753

Organism: Homo sapiens
Source: CM4AI KOLF21J CRISPRi Gene Perturbation Atlas, Harmonizome

Up-regulated genes (292):
A3GALT2, ACBD3, ACKR3, ACOT1, ADAMTSL2, ADRB2, AHSG, ALDH3A1, ALOX5AP, ALX3, ALX4, APOH, AQP1, AQP5, ARFGAP3, ARHGAP30, ARL13A, ATOH1, ATP12A, ATP2B3, AVPR1B, BAHCC1, BHLHE40, BICDL1, BIN2,
BNIPL, BORCS7, BPIFC, BTBD16, BTLA, BTNL8, C11orf16, C1orf146, C20orf204, C7, CACNA1I, CAGE1, CALML6, CAMK1G, CAPN2, CC2D2B, CCDC17, CCDC87, CCN3, CD19, CD276, CD8B2, CEP55, CHIT1, CHRD,
CIMIP7, CIROZ, CKAP5, CLCNKA, CLDN18, CLRN1, CMPK2, CNGA4, COL7A1, COX7B2, CRACDL, CSTL1, CTRL, CYP2C8, CYP2E1, DCDC2B, DCLK1, DDI2, DERPC, DEUP1, DGCR6, DGKD, DIO1, DKK2, DMGDH,
DMRT1, DNAH1, DRC10, DRG2, DSPP, DUOXA1, DYDC1, EDC4, EDN3, EFCAB9, EFNA5, ENTPD2, EPS8, ERFE, F13A1, F2, FADS6, FAM135B, FAM167A, FGF18, FGF9, FIBIN, FKBP6, FOCAD, FOXA2,
FOXE3, GALNT5, GALNTL6, GALR2, GCM1, GFI1B, GFY, GJA4, GJD2, GNA12, GNG8, GNRHR, GOLGA4, GPM6A, GPR37L1, GPR61, GPR68, GSTZ1, HBG2, HBS1L, HMGCLL1, HMX1, HOXD1, HTR3A, ICAM4,
INCA1, IQCF1, IQCM, IRAK3, IRF6, IRF7, ISM2, JAK1, JAML, KANSL1, KAZALD1, KBTBD11, KCNA2, KCNK3, KIAA2012, LDHC, LGALS14, LGALS7B, LGALS9, LIMA1, LRRIQ3, LYL1, MAGEA10, MAMDC4, MEIS3,
MEP1B, MEX3A, MISP, MORC1, MPPED1, MR1, MRPL53, MUC1, MYO7A, MYT1L, MZB1, MZT2A, NEBL, NEURL1, NGFR, NHLH2, NRN1, NRP1, NSG2, NT5DC4, NTRK1, NUDT18, NUP210, NUTM2B, NXPH4,
OAS1, OAS3, OCM, OPTC, OR1F1, OR4D9, OXSM, OXSR1, P2RX7, P2RY2, PABPC1L2A, PCDHAC1, PCDHAC2, PCDHB10, PCDHGB7, PIK3C3, PIRT, PKHD1L1, PLA1A, PLA2G2A, PLA2G5, PLAAT1, PLIN1, PLN, PNPLA1,
POLR2J2, PON3, PPP4C, PRB3, PRDM1, PRDM6, PRG4, PRODH, PRR19, PRSS56, PSD4, PTGDR2, R3HDML, RAD51AP2, RAET1E, REELD1, RHCE, RITA1, RNF183, RNF227, RUMY3, SAFB2, SCARA5, SCN3B, SCNN1G,
SCRT2, SDR42E2, SDS, SELL, SERPINB2, SFRP4, SFXN3, SHLD2, SHOX, SLC22A8, SLC25A22, SLC25A34, SLC35F6, SLC52A1, SLC6A5, SLC9A3, SLCO1A2, SMCO3, SMIM17, SMIM43, SPACA1, SPMIP7, SRC, SRL, ST8SIA4,
STAC3, STAU1, SYCP2, TAF1D, TAS1R3, TAS2R19, TBXA2R, TDO2, TEKT5, TG, THTPA, TLR3, TMEM236, TMIGD2, TNFRSF19, TNFSF15, TNFSF9, TNNT3, TPPP, TPPP2, TPPP3, TRIM60, TRIML2, TRPC7, TSPAN15,
TSPAN16, TTC16, TUBB8, UBE2H, ULBP3, USP17L7, USP21, VMO1, VPREB3, VSX2, XIRP2, ZFX, ZNF185, ZNF221, ZNF467, ZNF507, ZNF713
